# GSE157585 ResistTrain Metformin Hs Muscle

Organism: Homo sapiens
Source: Enrichr library Diabetes Perturbations GEO 2022
Set type: genes differentially expressed in disease samples or models against controls
Resource: https://appyters.maayanlab.cloud/#/Gene_Expression_T2D_Signatures

Down-regulated or lower (224):
ADAMTS8, TTK, TNFRSF18, PTGER1, KRT13, CFHR1, CRHBP, ALPL, COL11A1, ZCCHC18, SERPINE1, TMEM163, CXCL9, DCX, TMEFF2, CERCAM, OTOF, COL14A1, CLDN7, LRRC15, MMP23B, ZMYND15, PLXNB3, BGN, CYTIP,
CD1C, PRRT4, OR2A7, TNN, EFNB3, YPEL4, TMEM70, TMEM278, PLPPR1, SPRR3, MAL, SAA1, CXCR3, NEU4, SLC5A10, URGCP-MRPS24, KCNIP1, ZACN, UTY, DACH2, GABRD, GADD45A, BUB1B, MSC, MYBL2,
MXRA5, MYH3, CD163L1, S100A13, ZFY, THBS4, ETNPPL, MAGED4B, SFRP4, SAMD11, CHN1, SPARC, CBX2, ST8SIA2, HSF2BP, CAPN6, LOXL2, GBP6, DDX3Y, LTK, ASPM, PITPNM1, COL6A6, PRUNE2, UCN2,
CDC45, LINGO1, ESM1, FCRLB, CSDC2, NPPA, ACTC1, ACAN, TMEM63C, PTPRO, CYP19A1, KIF20A, TOP2A, GPR3, LRRC36, ADAMTS16, KIFC1, ASPN, COL5A1, DMRTA2, GDF7, TTC24, KAZALD1, FBLN7, COL4A1,
OIT3, CRYBB2, CEP55, TBC1D3L, MAPK15, ITIH3, ARHGAP36, TTC9B, SLC16A3, OGN, NMRK2, COL4A2, KRT4, CPA4, SPATC1, GRIN2D, RUMY2, VMO1, KHDC1L, POSTN, HTR7, RPS4Y1, ADAMTS3, SDC1, DEGS2,
FSCN1, HCFC1R1, ITLN1, HPDL, CEACAM16, ANKRD1, THY1, FOXS1, PBK, MEST, EXOC3L1, CCDC80, ITPKA, CRYBB3, MYL5, NOXO1, SPDEF, COL24A1, COL1A1, ADAMTS14, SOX8, OGDHL, BHLHE22, KCNQ2, LMNTD2,
COL22A1, IGF2, SNCAIP, ADAMTS2, CDT1, COL1A2, MYBPH, MEX3A, TIFAB, HR, BRSK1, TNFRSF4, CTAGE8, SCT, COL18A1, FCER1A, GNGT2, MAGED4, SLC6A15, EIF1AY, PCDHA6, SHD, CD79A, SERPINB10, CTHRC1,
OLFML2B, NRM, RAB33A, ADGRG7, FAM181A, CRABP2, FIGNL2, MT1F, ELN, IGFN1, GDF15, LRRC56, ZWINT, DLK1, GALNT14, PLD5, CPXM1, MYL4, IL1R2, SPON1, SRRM3, FCN3, PTHLH, TUBB3, DLGAP2,
MKI67, PXDN, ADGRA1, FOXD4L4, BUB1, NCAPH, LOXHD1, S100A2, FMO1, ASCL5, CCR5, CRISPLD1, LUM, SPNS3, EMILIN3, FRZB, IQGAP3, S100A6, PRSS12, UTS2R, COL5A2, COL3A1, LY6H, USP9Y

Study: GSE157585
